Gene list: Regorafenib_A-427
Species: Homo sapiens
Database: Harmonizome dataset Tahoe Therapeutics Tahoe 100M Perturbation Atlas
Description: Regorafenib perturbation in A-427 cell line (Tahoe Therapeutics)
Set type: drug perturbation
Association: gene-drug perturbation associations by differential expression of gene following drug perturbation
Measurement: gene expression by RNA-seq

Increased expression (100):
- MMP12 (matrix metallopeptidase 12)
- DST (dystonin)
- UAP1 (UDP-N-acetylglucosamine pyrophosphorylase 1)
- CELF2 (CUGBP Elav-like family member 2)
- DPYD (dihydropyrimidine dehydrogenase)
- AREG (amphiregulin)
- BIRC3 (baculoviral IAP repeat containing 3)
- SPATS2 (spermatogenesis associated serine rich 2)
- CCN2 (cellular communication network factor 2)
- NPM1 (nucleophosmin 1)
- ATP11A (ATPase phospholipid transporting 11A)
- MARCHF4 (membrane associated ring-CH-type finger 4)
- ERBB4 (erb-b2 receptor tyrosine kinase 4)
- ZBTB20 (zinc finger and BTB domain containing 20)
- NRXN3 (neurexin 3)
- ANXA1 (annexin A1)
- PCDH7 (protocadherin 7)
- DCBLD2 (discoidin, CUB and LCCL domain containing 2)
- NLGN1 (neuroligin 1)
- RABGAP1L (RAB GTPase activating protein 1 like)
- SEMA3A (semaphorin 3A)
- MGAT4C (MGAT4 family member C)
- CRIM1 (cysteine rich transmembrane BMP regulator 1)
- EGLN1 (egl-9 family hypoxia inducible factor 1)
- NEBL (nebulette)
- TENM3 (teneurin transmembrane protein 3)
- CCSER1 (coiled-coil serine rich protein 1)
- HERC4 (HECT and RLD domain containing E3 ubiquitin protein ligase 4)
- SFPQ (splicing factor proline and glutamine rich)
- EIF4G1 (eukaryotic translation initiation factor 4 gamma 1)
- NECTIN3 (nectin cell adhesion molecule 3)
- USP34 (ubiquitin specific peptidase 34)
- BIRC2 (baculoviral IAP repeat containing 2)
- OLR1 (oxidized low density lipoprotein receptor 1)
- YEATS2 (YEATS domain containing 2)
- YAP1 (Yes1 associated transcriptional regulator)
- PDGFC (platelet derived growth factor C)
- NR5A2 (nuclear receptor subfamily 5 group A member 2)
- SBF2 (SET binding factor 2)
- POTEF (POTE ankyrin domain family member F)
- TMEM41B (transmembrane protein 41B)
- FEZ2 (fasciculation and elongation protein zeta 2)
- SRRM2 (serine/arginine repetitive matrix 2)
- RPL21 (ribosomal protein L21)
- EIF4G2 (eukaryotic translation initiation factor 4 gamma 2)
- TEAD1 (TEA domain transcription factor 1)
- NHSL1 (NHS like 1)
- AXIN2 (axin 2)
- NCOR2 (nuclear receptor corepressor 2)
- NCOA6 (nuclear receptor coactivator 6)
- LUC7L3 (LUC7 like 3 pre-mRNA splicing factor)
- RPS23 (ribosomal protein S23)
- SLC2A3 (solute carrier family 2 member 3)
- RPL4 (ribosomal protein L4)
- VPS13B (vacuolar protein sorting 13 homolog B)
- KLC1 (kinesin light chain 1)
- ANKRD36 (ankyrin repeat domain 36)
- EPHA6 (EPH receptor A6)
- SON (SON DNA and RNA binding protein)
- CASC3 (CASC3 exon junction complex subunit)
- FER (FER tyrosine kinase)
- GABARAPL1 (GABA type A receptor associated protein like 1)
- HUWE1 (HECT, UBA and WWE domain containing E3 ubiquitin protein ligase 1)
- TUBA1B (tubulin alpha 1b)
- RPS29 (ribosomal protein S29)
- EXOC4 (exocyst complex component 4)
- RPL3 (ribosomal protein L3)
- BRD2 (bromodomain containing 2)
- ARF3 (ARF GTPase 3)
- ZFYVE16 (zinc finger FYVE-type containing 16)
- ZNF519 (zinc finger protein 519)
- XRN1 (5'-3' exoribonuclease 1)
- ALDH1A1 (aldehyde dehydrogenase 1 family member A1)
- EIF3A (eukaryotic translation initiation factor 3 subunit A)
- MKI67 (marker of proliferation Ki-67)
- EEF1A1 (eukaryotic translation elongation factor 1 alpha 1)
- GSE1 (Gse1 coiled-coil protein)
- AGAP1 (ArfGAP with GTPase domain, ankyrin repeat and PH domain 1)
- CCNL1 (cyclin L1)
- PRRC2A (proline rich coiled-coil 2A)
- SNCA (synuclein alpha)
- ANKRD12 (ankyrin repeat domain 12)
- NDUFV2 (NADH:ubiquinone oxidoreductase core subunit V2)
- HNRNPA1 (heterogeneous nuclear ribonucleoprotein A1)
- NSUN2 (NOP2/Sun RNA methyltransferase 2)
- ZSWIM6 (zinc finger SWIM-type containing 6)
- LRP6 (LDL receptor related protein 6)
- ZNF292 (zinc finger protein 292)
- TCERG1 (transcription elongation regulator 1)
- NUP98 (nucleoporin 98 and 96 precursor)
- KMT2D (lysine methyltransferase 2D)
- IMMP2L (inner mitochondrial membrane peptidase subunit 2)
- AAK1 (AP2 associated kinase 1)
- CBX5 (chromobox 5)
- SMYD3 (SET and MYND domain containing 3)
- PATJ (PATJ crumbs cell polarity complex component)
- SRPK2 (SRSF protein kinase 2)
- PHF21A (PHD finger protein 21A)
- HNRNPM (heterogeneous nuclear ribonucleoprotein M)
- TMBIM6 (transmembrane BAX inhibitor motif containing 6)

Decreased expression (100):
TPT1 HSPA5 TMSB10 PCBP2 JMJD1C HSP90B1 HSPB1 RPL35A CANX ERO1A MYL12B PTGES3 TBL1XR1 IFIH1 NR2F1 HSPD1 RAD21 SMURF2 HMGA1 FBXO11 VIM CLTC SCD FXR1 PDE4D
STAG2 INTS6 NAP1L1 ARL6IP1 PCNP S100A6 SLC38A1 FTL RPL12 MORF4L2 CUBN GNB1 CCDC47 NUCKS1 HMGB2 EIF4A1 HMGB1 AHNAK HNRNPK SMC4 GARS1 NIPBL KRR1 RLF ADGRG6
SEMA3C CXADR SPAG9 ZNF217 TAF1D CALR LOC112694756 S100A10 SPTSSA VDAC1 RPS24 RPL34 ATP1B3 RPLP0 HNRNPH1 NPEPPS EEF2 YBX3 USP15 SLC25A36 RTN3 PSMD14 HNRNPD PCDH9 CNOT2
CPNE1 HBP1 ADIPOR2 ECT2 HSPA8 TFPI CDH12 CDK12 GJA1 DNAH14 TPI1 DYRK1A STT3B PPP2CB SPTBN1 WTAP ARF1 SMCHD1 CCT8 NAMPT TM9SF3 OAZ1 NSD2 TUBB YWHAZ
